Gene list: BRD-K65814004_Diphenyleneiodonium chloride_PC3_6.0_h_10.0_um
Species: Homo sapiens
Database: Harmonizome dataset LINCS L1000 CMAP Signatures of Differentially Expressed Genes for Small Molecules
Set type: small molecule perturbation
Association: gene-small molecule associations by differential expression of gene following small molecule perturbation
Measurement: gene expression by L1000 assay

Increased expression (8):
1060P11.3, AGR2, DDIT4, PRKCH, SFTPB, SORL1, TARP, TXNIP

Decreased expression (38):
ARNT2 ASPH ATM BTG1 COG7 CPE CRABP1 CREB1 CSTA CYBRD1 DNAJB1 ECI1 EPB41L3 FABP4 FBXL12 FN1 GRB7 HNMT ID1 ID3 IL1B JAG1 KRT81 MRPL12 NPIPB3
PLPP3 REG1A RTN2 S100A7 S100A9 SLC5A3 SOX11 SOX9 SPR TMSB15B TP53I3 TSPAN4 VGLL4
